Set: Thymopentin_SW 1271
Species: Homo sapiens
Database: Harmonizome dataset Tahoe Therapeutics Tahoe 100M Perturbation Atlas
Description: Thymopentin perturbation in SW 1271 cell line (Tahoe Therapeutics)
Set type: drug perturbation
Association: gene-drug perturbation associations by differential expression of gene following drug perturbation
Measurement: gene expression by RNA-seq

Increased expression (100):
- TOP2A (DNA topoisomerase II alpha)
- NUP58 (nucleoporin 58)
- CENPF (centromere protein F)
- HSP90B1 (heat shock protein 90 beta family member 1)
- GOLGA4 (golgin A4)
- TPX2 (TPX2 microtubule nucleation factor)
- LCORL (ligand dependent nuclear receptor corepressor like)
- CKAP5 (cytoskeleton associated protein 5)
- ECT2 (epithelial cell transforming 2)
- ZNF292 (zinc finger protein 292)
- DIAPH3 (diaphanous related formin 3)
- CHD1 (chromodomain helicase DNA binding protein 1)
- BIRC3 (baculoviral IAP repeat containing 3)
- HJURP (Holliday junction recognition protein)
- HMGB2 (high mobility group box 2)
- DERA (deoxyribose-phosphate aldolase)
- TMEM39A (transmembrane protein 39A)
- SPAG9 (sperm associated antigen 9)
- TFG (trafficking from ER to golgi regulator)
- TAF1D (TATA-box binding protein associated factor, RNA polymerase I subunit D)
- KIF4A (kinesin family member 4A)
- PUM2 (pumilio RNA binding family member 2)
- HNRNPA2B1 (heterogeneous nuclear ribonucleoprotein A2/B1)
- CKAP2 (cytoskeleton associated protein 2)
- SRP54 (signal recognition particle 54)
- NUF2 (NUF2 component of NDC80 kinetochore complex)
- KIAA1328 (KIAA1328)
- CALR (calreticulin)
- GOLT1B (golgi transport 1B)
- ANKRD28 (ankyrin repeat domain 28)
- CEP70 (centrosomal protein 70)
- CKAP2L (cytoskeleton associated protein 2L)
- HMMR (hyaluronan mediated motility receptor)
- AP3B1 (adaptor related protein complex 3 subunit beta 1)
- HELZ (helicase with zinc finger)
- SKIC3 (SKI3 subunit of superkiller complex)
- MKI67 (marker of proliferation Ki-67)
- PIKFYVE (phosphoinositide kinase, FYVE-type zinc finger containing)
- SGO2 (shugoshin 2)
- AURKA (aurora kinase A)
- NPTN (neuroplastin)
- FBXL5 (F-box and leucine rich repeat protein 5)
- MIS18BP1 (MIS18 binding protein 1)
- COPB1 (coat protein complex I subunit beta 1)
- HNRNPA1 (heterogeneous nuclear ribonucleoprotein A1)
- PRC1 (protein regulator of cytokinesis 1)
- CEP192 (centrosomal protein 192)
- KIAA1958 (KIAA1958)
- TTK (TTK protein kinase)
- SMC5 (structural maintenance of chromosomes 5)
- SREK1 (splicing regulatory glutamic acid and lysine rich protein 1)
- GPSM2 (G protein signaling modulator 2)
- WAC (WW domain containing adaptor with coiled-coil)
- CCNG2 (cyclin G2)
- CENPE (centromere protein E)
- WDR36 (WD repeat domain 36)
- ANKRD36 (ankyrin repeat domain 36)
- FHIP1A (FHF complex subunit HOOK interacting protein 1A)
- YAP1 (Yes1 associated transcriptional regulator)
- PTPN1 (protein tyrosine phosphatase non-receptor type 1)
- CLTC (clathrin heavy chain)
- SS18 (SS18 subunit of BAF chromatin remodeling complex)
- G2E3 (G2/M-phase specific E3 ubiquitin protein ligase)
- DLGAP5 (DLG associated protein 5)
- RNF145 (ring finger protein 145)
- PSME4 (proteasome activator subunit 4)
- TNRC6A (trinucleotide repeat containing adaptor 6A)
- CEP250 (centrosomal protein 250)
- SEC23A (SEC23 homolog A, COPII component)
- PRR11 (proline rich 11)
- HSPA4 (heat shock protein family A (Hsp70) member 4)
- HP1BP3 (heterochromatin protein 1 binding protein 3)
- HSPA8 (heat shock protein family A (Hsp70) member 8)
- PDE4D (phosphodiesterase 4D)
- DHX15 (DEAH-box helicase 15)
- ZNF451 (zinc finger protein 451)
- ARF4 (ARF GTPase 4)
- NUP153 (nucleoporin 153)
- TXNRD1 (thioredoxin reductase 1)
- MTHFD2 (methylenetetrahydrofolate dehydrogenase (NADP+ dependent) 2, methenyltetrahydrofolate cyclohydrolase)
- SMC4 (structural maintenance of chromosomes 4)
- SEC13 (SEC13 homolog, nuclear pore and COPII component)
- STARD4 (StAR related lipid transfer domain containing 4)
- TBK1 (TANK binding kinase 1)
- SET (SET nuclear proto-oncogene)
- PREPL (prolyl endopeptidase like)
- HSPA5 (heat shock protein family A (Hsp70) member 5)
- TBC1D5 (TBC1 domain family member 5)
- CENPC (centromere protein C)
- CLINT1 (clathrin interactor 1)
- NAMPT (nicotinamide phosphoribosyltransferase)
- RPRD1B (regulation of nuclear pre-mRNA domain containing 1B)
- UBAC2 (UBA domain containing 2)
- CAPN7 (calpain 7)
- NCAPG2 (non-SMC condensin II complex subunit G2)
- RLF (RLF zinc finger)
- NBAS (NBAS subunit of NRZ tethering complex)
- CAMTA1 (calmodulin binding transcription activator 1)
- RAB22A (RAB22A, member RAS oncogene family)
- HSPD1 (heat shock protein family D (Hsp60) member 1)

Decreased expression (100):
GAPDH, TMSB10, FNDC3B, PLOD2, HMGA2, LDHA, VIM, PRKCA, TPT1, ZC3HAV1, MT2A, ZBTB20, IGFBP3, ANGPTL4, SLC38A2, ZSWIM6, SERPINE2, SH3KBP1, ITGA2, POTEF, FMNL2, CD44, DST, PTMA, IGF2,
NT5E, EGR1, FLNB, MACF1, AHNAK, MTHFD1L, PRSS23, PMEPA1, SVIL, TANC2, RAI14, RIGI, PYGL, SEMA3A, ANXA2, BMPR2, BASP1, PRR16, KCNMA1, IER3, TBC1D8, DPYD, MAP4K4, COL5A1, HLA-B,
ARHGEF28, PHLDB2, FTL, SERPINE1, WSB1, SEMA3C, AEBP2, LOC112694756, RNF213, ASAP1, NDRG1, SPOCK1, PALM2AKAP2, PKM, N4BP2L2, IGF2BP2, TIMP1, MYO9B, PITPNC1, RPLP1, GPC6, CAVIN1, THSD4, AGAP1, LPP,
AKAP12, SEPTIN9, ATG7, B2M, CALM1, RPL31, FTH1, ERRFI1, ATXN1, PODXL, DNER, LRRFIP1, BICD1, CCND1, RPL35A, SMURF2, MAP1B, VCL, SQSTM1, PRG2, CDCP1, NR3C1, RPS29, NAV3, BTG1
